Organism: Homo sapiens
Source: Harmonizome dataset LINCS L1000 CMAP Signatures of Differentially Expressed Genes for Small Molecules
Set type: small molecule perturbation
Association: gene-small molecule associations by differential expression of gene following small molecule perturbation
Measurement: gene expression by L1000 assay

Increased expression (64):
CPE, CBS, IDI1, CYP1B1, PEG3, DDIT4, ACAT2, CAB39, FADS2, GREM1, KCTD12, DUSP4, MME, CDKN1A, GALNT6, MSMO1, CHI3L1, DNAJB1, SQLE, CCNA1, FDPS, HBEGF, FADS1, VEGFA, SCD,
TNFRSF21, CYP51A1, FN1, DMXL2, S100P, HMGCR, VIM, CST6, THBS1, G0S2, ANXA3, ARG2, ACSL3, DHCR7, ID4, LSS, AHNAK2, SLC2A6, 1060P11.3, PTX3, DEFB1, CTSG, SLC7A1, FOSL1, CD24,
LDLR, DKK1, SFN, OLFM4, SLC22A4, DUSP6, HMGCS1, FHL1, SOX9, CD36, TIMP1, QPCT, GAL, LGALS4

Decreased expression (10):
CADM1, HLA-DQA1, MTUS1, EVL, PLAGL1, GADD45B, HEBP1, HOXC6, PRR15L, DMD

Set: BRD-K06980535_-666_MCF7_24.0_h_10.0_um
